# SA-1920722

Organism: Homo sapiens
Source: Enrichr library LINCS L1000 Chem Pert Consensus Sigs
Set type: genes differentially expressed after treatment with a drug or compound
Resource: https://maayanlab.cloud/sigcom-lincs/#/Download

Up-regulated or higher (246):
ACKR3, ADAM9, ADAMTS1, ADCY9, ADGRA3, ADIRF, AGRN, AHCYL1, AIM2, AKAP9, AKR1A1, ALDH8A1, ALOX5AP, AMACR, AMOTL2, ANO1, APEX1, APMAP, APOD, AQP1, AR, ARHGAP29, ARHGDIB, B4GALT5, BACE2,
BBOX1, BCAM, BNIP3, BST2, C1RL, CA12, CA2, CALM3, CAMK2N1, CASC3, CBX1, CCNB1IP1, CCNF, CCNG2, CD200, CD9, CENPE, CERS2, CHN1, CHN2, CIT, CLCA2, CLDND1, CLEC3B, CLU,
CNN3, COBLL1, COG2, CPOX, CRYBG1, CSRP1, CST6, CTBP2, CX3CL1, CXCL10, CXCL13, CXCL14, CYB5A, CYP1A1, DAB2, DCK, DCPH1, DEFB1, DEPP1, DHX40, DLG5, DNAJA3, DPM3, DRAM1, DRC9,
DSG1, DST, DSTN, EBI3, EFHD1, EFNA1, EGLN3, EHD2, ELOVL5, ENO2, ENSA, EPN2, ESR1, EXOC1, F2R, FAM110B, FAM13A, FAM3C, FKBP1A, FRY, FRYL, FUCA1, GALNT6, GATA3, GBA3,
GDI1, GHR, GOLPH3L, GPNMB, GPR88, GRB7, GUCY1B1, HCFC1R1, HILPDA, HLA-B, HLA-C, HLTF, HMG20B, HNRNPH2, HOPX, HPN, HSPB8, HTRA2, ICAM1, IGFBP2, IGSF3, IL32, IL6R, INSIG2, ITGAV,
JADE2, KCTD3, KLK5, KLK7, KLK8, KRT1, KRT14, KRT18, KRT2, KRT7, LAMC1, LIMA1, LPCAT1, LRIG1, LSM5, MAGEA1, MAOB, MAVS, MCAM, METTL17, MEX3D, MGST3, MICAL3, MKNK1, MREG,
MRPS2, MRTFB, MTMR4, MYB, MYLIP, MYO6, NCALD, NDP, NLK, NMU, NPEPPS, NPRL2, NRIP1, OGDHL, OXTR, P4HB, P4HTM, PANK3, PARP2, PBXIP1, PCK1, PDE2A, PDZK1, PEA15, PFN2,
PIGG, PIP, PLEKHF2, PPFIA1, PPL, PRDX2, PSMD3, RAB13, RAB38, RAD23B, RASGRP1, RBPMS, RHOB, RMND1, RNASE1, RND3, RNF167, RPL10, RSAD1, S100A11, S100A14, SCGB2A2, SDC4, SERPINB2, SETBP1,
SETDB1, SFTPA2, SFTPB, SHROOM2, SLC22A5, SLC39A6, SLC3A1, SLC6A8, SLC75A1, SLCO4C1, SMC1A, SMPDL3A, SNX10, SNX11, SOCS1, SPON1, SPRR1A, SPRR1B, SPRR2B, STAB1, SYBU, SYNGR2, TACSTD2, TAPBP, TFAP2C,
TIMM22, TKTL1, TNC, TNFRSF10B, TNFSF10, TOX, TPSAB1, TPSB2, TRIO, TSPAN6, TSPAN7, TTC39A, UGCG, VAMP8, VCAM1, VKORC1, VPS72, XCL1, XPO7, ZNF395, ZNF512B

Down-regulated or lower (247):
STEAP1, TMEM70, ZSCAN18, FRZB, TM4SF1, LHFPL2, ARHGAP15, GSTO1, MAP1B, TF, PRELP, SLC7A5, CBFB, LEFTY1, ID1, OLFML3, THY1, CTSZ, NUAK1, ADD3, SERPINB5, CHAC1, COL6A3, GAS1, TESC,
AKR1C2, ADGRG2, FST, DKK1, SERPINA1, MSMB, EPS8L3, ACAA2, VTN, MXRA8, CD38, ITGA6, CTSK, GABRP, NFATC3, CEACAM1, G0S2, RBP1, MUC5B, DNAJB1, HSD17B2, LCN2, AKR1B10, PRKCA, KYNU,
IL1RN, CEMIP, CDC25B, DDR2, ENPP1, FAP, TNNC1, ODC1, COL10A1, LMCD1, AFP, ASNS, SFRP4, RGS4, CDH11, COL11A1, PCDH8, SRC, AOC1, LAMB1, RARRES2, HSD17B12, IGFBP1, JAG1, FTH1,
TSPYL5, MALL, IFRD2, GPX2, PPBP, ATP6V0B, CYP1B1, HAS2, SLC39A4, RNASET2, LGALS3BP, BCAS1, AGR2, OLFM4, HSPA14, FADS1, PID1, POSTN, CEACAM5, FGA, PDXK, PTX3, FABP5, SERPINB9, SPINK1,
GPRASP1, PHYH, COL5A1, NANS, OGN, TAGLN, PEG3, PDGFRA, CD36, S100P, PTCH1, PDZRN3, DHRS3, DUOX2, SMAP1, PENK, CCK, AMBP, DACT1, SERPINA3, HSPH1, COL16A1, CAP2, RPS4Y1, ALDH1A3,
INSR, COL5A2, DNAJB6, FBN1, PCSK1, TMEM158, VIL1, CXCL8, CHGB, ISG20, HK2, COL9A3, NID2, NAP1L3, PLBD1, NUDT11, NDN, DYRK3, EPHA3, INHBA, ATP10B, ATP1B3, CYBA, PTGDS, IGFBP6,
C5AR1, LXN, AVPI1, HK3, SMOX, MUC13, APOA2, FKBP11, CCN2, RPP38, CXCL3, KLHL21, ACTA2, TMEM47, CRISPLD2, TDP2, ANXA10, EPYC, RAP2A, RELN, LYZ, GCNT3, ZNF586, SLC3A2, GNAS,
HOMER1, TFF2, NEBL, FDX1, LGR5, KCNE4, ASPN, GPX7, MMP12, ATF4, KLF5, CST1, NEFH, EDNRA, COMP, EIF1AY, RCBTB2, NTS, IRS2, PCDH9, DKK2, COLEC12, MOXD1, VCAN, DKK3,
GPC3, PLSCR3, FGB, HSPA1A, CALCA, APOH, SERPINF1, AHSG, SNAI2, GMDS, FAM171A1, RAB40B, MAFG, LGALS4, DCN, LOX, ANXA1, PAPPA, KDM5D, PEG10, ATP1A2, GCH1, TCN1, PSAT1, AEBP1,
THBS2, FGG, STXBP2, NR1D2, TSPAN8, ITIH2, MUC5AC, MDK, SIM2, INAVA, HMOX1, GTPBP8, COL1A2, C5, TUBA4A, FLRT2, FGL1, DLK1, DLC1, ROBO1, CDC20, GULP1
